Organism: Homo sapiens
Source: Harmonizome dataset NIBR DRUG-seq U2OS MoA Box Gene Expression Profiles
Set type: drug perturbation
Association: gene-drug perturbation associations by differential expression of gene following drug perturbation
Measurement: gene expression by RNA-seq

Increased expression (11):
PPDPF, TMEM132E, RPS2, GALP, PGP, P4HA2, COPZ1, BUD31, RPL37A, RMDN2, PMEPA1

Decreased expression (40):
ISCA2, CEP89, GOLT1A, VAMP3, PCLAF, RPL12, S100A10, RPS20, BROX, RPL34, UBE2T, EIF2S2, NAP1L1, MRPS33, MKRN2, CHMP2A, JPT2, STMN1, TMEM126B, RSL24D1, TPM1, WBP11, TAF7, C5orf46, RPS8,
FBXO9, GNAS, EIF4G2, ADAM10, RPL35, THOC7, YIPF6, RPS17, RWDD2B, RPL9, MED13, HNRNPD, RPS4X, PTTG1, RASL10B

Set: AD-50-WA90_0.01uM
Dose=0.01uM, Sulfanilamide, MEK1 Inhibitors targeting CA1, CA3, CA4, CA5A, CA8, CA11, CA5B, CA10 (Novartis, 5333)
Link: https://pubchem.ncbi.nlm.nih.gov/compound/5333
